Gene set: LPAR5 knockdown 96h HT29
Species: Homo sapiens
Database: Enrichr library L1000 Kinase and GPCR Perturbations
Set type: genes differentially expressed after knockdown, knockout, mutation or overexpression of the named gene
Resource: https://clue.io/

Up-regulated or higher (300):
ASMT, GCK, PKD2L1, PRKAB2, CDH15, TRPV6, HEXA, APOOL, BAIAP2L2, TSHZ2, TRPC4, SULT1C2, GIT2, GPR45, IL5RA, NR1H4, CCL25, IGBP1, EBF2, SAMD14, MAP2K5, GP5, SMARCA4, VCPIP1, BIRC7,
SHC3, ZNF334, GNG3, ETV7, SLC1A7, SNX6, PI4K2A, ARHGEF28, TRAF3IP3, POLR3G, RBL1, ALLC, DOT1L, RPL17, YWHAH-AS1, HOXB13, MAGEC1, GABRA2, CDH8, KIR2DL2, OR51E2, HOXD9, FABP2, RELN, SEC14L5,
TMSB10, PON1, ACSBG2, KLF12, PYHIN1, EFNB1, KAT8, EYA3, GPER1, COMT, AR, PIGP, CYC1, TDRD1, CYRIB, CD5L, DOC2B, EHMT2, PLCB2, ZBTB22, APOL5, CCDC181, CCR4, ZC3H7B, PSG6,
HR, SLC35D2, PPP1R2, RHBDL1, SDHC, FAM120C, NOP14, OVOL1, PCDHA5, B4GALT1, NAT8B, H3C1, CAMK2A, CPLX2, GNAO1, FARS2, ANO2, PKDREJ, EPRS1, ATP2C1, DCAF1, GGA1, GRM6, CCDC134, AIRE,
ATP5F1B, WHR1, SH3TC2, MEG3, PSMA2, DHX32, HIBCH, INO80D, RIMS3, WDR18, ZNF221, WRNIP1, SARDH, ABCB9, GUF1, ATG4B, RAB4B, MAFG, FLT4, PGAM1, CFAP46, MYO1B, ERC2-IT1, PRR5L, ATP5MC2,
CTC1, CCR8, SPON1, WDR3, ASF1A, NFKB2, RARRES2, USP22, TM9SF4, JTB, MRPS11, CNPY4, FOXG1, IFNA4, TNP1, GCNT2, TMPRSS5, KCNQ3, FXYD7, SMAD3, GTF3C4, MTNAP1, PTPRN, HCN2, RBMX2,
STRN, FMO5, TCTN1, CTNNBIP1, EXOSC5, MAN2C1, HNRNPK, ARHGAP26, COL5A3, PPBPP2, BRF2, CNNM4, H2AC4, HAS1, LEPR, TRIM8, RUNX1, ZNF529, SLC25A42, DOK3, ONECUT1, BTRC, ERBB3, SLC38A10, MAS1,
ZFTA, C13ORF41, PCDHA6, GSN-AS1, ELMO1, TBX10, PVT1, LSM14A, SAA3P, ALPI, SLC28A1, CARS1, TTC38, ZBBX, ABCG5, DNAJB12, SYP, CDC123, BAIAP2, FAM90A1, RACK1, EXOSC2, PRB3, OSBPL1A, MAG,
PAX4, HOXD3, KIF5C, SFRP5, SLC30A3, SEMA6D, SMC3, FUT2, SIRT5, FGF6, UGT8, HCN4, ZNF613, MAMLD1, STARD8, ZFR2, SBF1, PPCDC, GRPEL1, TRHR, ADAMTS7, PRKAR1B, MIEF1, EIF1, FSHB,
IRAK3, TNS1, UBXN1, OR52A1, EPS15L1, KLF17P1, MGC4859, KCNJ6, AKR1C4, RPL3, KIR3DL3, CC2D1A, RPS28, NECAB3, ZNF550, CYP2A13, MRPL46, MBNL2, TP53AIP1, KRT32, LILRB5, EGLN2, KCNAB2, DCUN1D2, MNX1,
TAS2R1, GBE1, UTF1, ACAP1, BTBD7, PRG4, CBLB, KIF1A, SCGN, CLDN16, SETDB1, HTR1E, INTS3, MAP3K11, ARRB2, HLA-DRB1, STEEP1, CD47, VGLL3, NLE1, ESRRA, MTMR8, NPDC1, TMEM134, TNS2,
MRM3, SLC12A4, OLFM1, INF2, PIWIL1, DCHS2, ARR3, CYTH4, RRM2, GOLGA2, CA6, TMEM258, H2BC17, SPP1, MBD2, OR2J3, TUBB7P, MCF2L, ADCY8, KCNJ5, GAD2, ATP5MC3, SH2D4A, GPR75, ARFRP1

Down-regulated or lower (300):
ABCA12, ABCB1, ABCF2, ABRAXAS2, ACAT2, ACR, ACTN1, ADAM30, AFDN, AGBL5, AGO4, AKAP8L, ALG6, ALMS1, ALOX12, ALPG, ALX4, AMH, APOBEC3G, AQP5, ARSA, ATAD2B, ATP6V1D, ATXN7L1, ATXN8OS,
AVL9, AVPR1B, BBS10, BCL2L13, BLVRA, BMP4, BRCA1, BTBD18, BTN2A3P, BUD31, C1orf50, C2CD5, C2orf42, CAMK4, CCDC70, CCDC93, CCL2, CCNJ, CD8B, CDC20, CDC27, CDK16, CEACAM3, CEP250, CFAP74,
CGGBP1, CHERP, CHGB, CHMP2B, CHPF2, CHST10, CIDEA, CINP, CLEC4M, CLPB, CMKLR2, COA1, COPB2, COQ6, COX6C, CPLANE2, CREBBP, CRHR2, CROT, CSNK1G1, CTCF, CTNNAL1, CYLC2, DAO, DCUN1D4,
DHRS12, DLD, DMWD, DNAJC17, EDC4, EIF2AK2, EIF2B4, EMILIN1, EN2, ENC1, EPHA2, EPM2A, ERP44, ESS2, ETFDH, FBP2, FBXL15, FGD2, FKBP10, FKBP14, FNDC8, FUBP1, FUT9, GBX1, GDPD2,
GINS3, GMNN, GOLGA2P5, GPC5, GRB10, GSTCD, GUCY2D, GVINP1, GZMK, H1-3, H3C10, HCG9, HELLS, HGH1, HIVEP2, HROB, HSD11B2, HSD17B1, HUWE1, IFNA10, IFNA17, IGFBP3, IGH, IGHG1, ILKAP,
INPP5J, INS, INTS15, IQSEC3, ITCH, ITPKB, ITPKC, JPH2, KANK1, KCNIP1, KDM6A, KIAA1661, KLHL27, KRT83, L1TD1, LCAT, LGALS4, LHX1, LMBR1L, LOC100131825, LOC100507424, LOC282997, LOC441601, LPAR4, LRP3,
LSM7, LYZ, LZTR1, MACROD1, MAGI1, MAK, MED14, METTL22, MICAL1, MICU1, MLX, MMP7, MON2, MTHFR, MTMR3, MVD, MYH13, MYH7, NELFCD, NELL2, NIPBL, NKX2-5, NKX3-1, NOP14-AS1, NPFF,
NR2F6, NSMCE4A, OGFOD3, OGFR, OR7C1, OSGIN2, P3H3, PAPOLG, PAX1, PCDHB12, PDE1B, PDGFB, PEX10, PEX11A, PIGH, PIGK, PIK3C3, PIK3CB, PKN2, PNKP, PNLIP, POMP, PPFIA4, PPY, PRDM14,
PRR14, PSAP, PSMG2, PSORS1C1, PTGIS, PTMS, PUM1, PWAR5, QTRT1, RANBP10, RANBP3, RARG, RIMS1, RIPOR1, RLBP1, RNF122, RNF19A, RNF40, RPIA, RPL13P5, RPL3L, RPS6, RPS6KC1, RSPH14, RWDD1,
SAXO6, SCLY, SCNN1B, SEC14L1, SEC14L4, SERPINB5, SERTAD2, SFI1, SHBG, SLC22A13, SLC22A7, SLC5A5, SLC5A6, SLIRP, SMIM7, SOAT2, SOX2, SPACA9, SPRR3, SRF, SRRT, SSX7, STAG3L4, STAU1, SUPT16H,
SYNRG, TAF5, TAPT1, TAS2R7, TESK1, TFAP2C, TGFBRAP1, THAP11, TLR6, TM9SF3, TMED5, TNR, TNS4, TOLLIP, TPR, TRAPPC8, TRMT5, TRMT61A, TRO, TRPM2, TUBAL3, TUBB2A, TXK, UBE2A, UPK1A,
UPK3A, USP15, USP47, VAMP5, WDR4, WEE1, WIPF2, WWP2, ZDHHC3, ZNF10, ZNF136, ZNF154, ZNF174, ZNF175, ZNF189, ZNF200, ZNF205-AS1, ZNF219, ZNF235, ZNF24, ZNF432, ZNF443, ZNF484, ZNF518A, ZNF711
